Gene list: Lead(IV) Acetate-200 mg/kg in Saline-Rat-Kidney-1d
Species: Rattus norvegicus
Database: Enrichr library DrugMatrix
Set type: genes differentially expressed in rat or human cells and tissues after a compound
Resource: https://ntp.niehs.nih.gov/drugmatrix/

Up-regulated or higher (330):
Acaa1b, Acaa2, Acsm2, Actl6a, Acyp1, Adi1, Adora3, Auh, Akr1b15, Akr7a3, Ankrd13c, Anxa1, Apoa1, Arf4, Arhgap11a, Arl6, Arl6ip5, Arl8b, Atad2, Atp5mc1, Atp6v1f, Aurkb, B3GNT1, Babam2, Bcas2,
Btf3, Bzw1, C1h11orf98, C1h9orf40, C1qbp, C5h1orf210, Calm2, Calm3, Cbx5, Ccna2, Cd63, Cdc45, Cdca8, Cdk1, Cdkn2c, Cenpt, Cfap20, Chchd3, Chmp5, Churc1, Ciao2b, Cib1, Ckap5, Cks1b, Cks2,
Cmpk1, Comt, Creld2, Cryab, Cstb, Ctsd, Cxcl10, Cxcl11, Cyb5b, Dctpp1, Ddit4l, Decr1, Defb1, Dlat, Dnaja2, Dnajc15, Dnajc8, Dnajc9, Dnpep, Dram2, Dusp11, Dusp7, Ephx1, Ethe1, Fam111a,
Farsb, Fen1, Fkbp1a, Fth1, G3bp2, G6pd, Gadd45gip1, Gbe1, Gc, Gchfr, Gdi2, Gemin6, Gins1, Glod5, Glyatl2, Gnpnat1, Golga7, Gpx2, Grpel1, Gsta2, Gstm1, Gsta3, Gstp1, Guk1, H2ax, Haus4,
Haus7, Havcr1, Hmgb2, Hmgn1, Hmgn3, Hmmr, Hnrnpa1, Hprt1, Hrg, Hspe1, Ibsp, Immt, Incenp, Isca2, Itpa, Katnbl1, Kcna2, Kgd4, Kifc1, Kmo, Kntc1, Lage3, Lamtor2, Ldha, Ldhal1,
Lig1, LOC685548, Lrpprc, Lsm5, Macroh2a1, Maged2, Mat2b, Mdh2, Mgmt, Mgst1, Mif, Mki67, Mmp2, Mpc1, Mrpl14, Mrpl32, Mrpl43, Mrpl53, Mrps12, Mrps23, Mrps25, Mrps30, Mrps33, Mrps5, Mrps7,
Mxd3, Nae1, Nap1l1, Nap1l4, Ndrg1, Ndufa5, Ndufb8, Ndufv2, Nedd8, Nfe2l2, Nifk, Ninj1, Nme2, Npm1, Nqo1, Nsmce1, Nup35, Nxt1, P4hb, Pabir1, Pacc1, Pcbp1, Pcna, Pdcd6ip, Pdlim4,
Perp, Pfdn5, Pgk1, Plpbp, Pmpca, Polr2f, Polr2g, Pon2, Popdc2, Ppa1, Prc1, Prdx1, Prdx4, Prim1, Prps1, Psma1, Psma4, Psma5, Psma6, Psmb10, Psmb7, Psmd5, Psme1, Psme2, Ptgr1,
Rab11a, Rab5if, Racgap1, Rack1, Ran, Rarres2, Rbbp7, Rbis, Rbm3, Rbp1, Rfc3, RGD1563521, RGD1565157, Rhoc, Rnf7, Rpl10a, Rpl12, Rpl23, Rpl35a, Rpl39, Rpp14, Rps10, Rps11, Rps17, Rps19,
Rps20, Rps6, Rps8, Rpsa, Rrm1, Rrp7a, Sar1b, Sc5d, Sccpdh, Scn4a, Scoc, Sdcbp, Sec11a, Selenof, Selenoh, Selenow, Serbp1, Sert1, Skic8, Slc40a1, Smad5, Snrnp27, Snrpb, Snrpel1, Snw1,
Snx5, Sod1, Sod2, Spc24, Spc25, Spp1, Srsf11, Srxn1, Ssr2, Stmn1, Sub1, Suclg1, Sumo3, Tacc3, Taf11, Tagln2, Taldo1, Tarbp2, Tbca, Tbce, Tcf19, Tfam, Tfrc, Timm10, Timm13,
Timm21, Timm23, Timm8a1, Tmed2, Tmed7, Tmem11, Tmem14c, Tmem205, Tmem223, Tmem256, Tmem97, Tmpo, Tmt1a, Tnfrsf12a, Tpd52l2, Tpm4, Trappc1, Trappc2, Trappc5, Trir, Tspan3, Tuba1b, Tubb4b, Tubb5, Txn1,
Txndc12, Uba2, Ube2b, Ube2e2, Ube2v2, Ubl3, Ubxn6, Ugdh, Uggt1, Ugp2, UGT1A6, Ugt2b7, Umod, Uqcc2, Uqcrc2, Urod, Usp1, Usp5, Vmp1, Vps25, Vps29, Vps51, Wdr18, Wfdc2, Xpo1,
Yrdc, Ywhah, Zfand6, Zwint

Down-regulated or lower (270):
Tmem51, Gamt, Tff3, LOC103690178, Sdhb, Sptbn1, Bex3, Phpt1, Kctd6, Fam120a, Sparc, Bsg, Abhd14b, Sdc2, Alad, Ypel3, Bach1, Tollip, Lactb2, Cbx6, Smagp, Mgat4b, Anpep, Cfl1, Tst,
Cdo1, Tle5, Acox1, Entpd4, Slc4a4, Ppp3ca, Dusp3, Pts, Tceal9, Gclm, Enpep, Acy1, Paxx, Serping1, Gucy1b2, Ddc, Mpp1, Hspa8, Nisch, Cltrn, Calb1, Ucp1, Tln1, Dio1, Haao,
Acsl4, Kiaa1191, Dcn, Fbln5, Samm50, Xpo7, Zfp36l1, Akr1a1, Cryz, Slc37a4, Lhpp, Thada, Cuta, Pecr, Slc6a18, Tns1, Msrb1, Tpt1, Gclc, Sult1c2a, Clp1, Mpst, Egf, Hnmt, Tmlhe,
Ybx1, Lmbrd1, Thnsl2, PTHR1, Slc22a12, Oplah, Acta2, Itm2c, Cox5a, Slc7a12, Slc3a1, Cbs, Fahd2a, Eif4g2, Krt7, Oxa1l, Kank1, Crat, Slc19a1, Iah1, Fmo3, Sgta, Fmo1, Abhd14a, Prodh2,
Folr1, Espn, Inmt, Aadat, Vim, Aif1, Hdac6, Cndp1, Lrp2, Pccb, Fasn, Palm2akap2, Pah, Rab17, Glb1, Rraga, Amfr, Ppp1r1a, RGD1565889, Uso1, Ip6k1, Igfbp5, Cdc50a, Nat8f3, Cth,
Igsf11, Tmem150a, Coa5, Eci3, Atp5mf, Slc25a3, Slc22a1, Rhcg, Txnip, Bkgd, Sypl1, Macrod1, Prss8, Lamp1, H1f0, Upb1, Anp32a, Dpp4, Odc1, Gatm, Fahd1, Nop53, Vdac2, Crtap, Nudt4,
Slc2a5, Atp5f1c, Atp5po, Wbp2, Gpx3, Idh3g, Scnm1, Fam20c, Cux1-ps1, Ciapin1, Nlrp6, Ephx2, Tgm2, Zfp469, Tmem167b, Elovl1, Atp5f1a, Rmnd5a, Ap2m1, Smpd1, Gsr, Slc6a8, Slc7a7, Tpcn1, Cxcl12,
Cyp2e1, Pnpla2, Acadm, Lrpap1, Dhx38, Slc22a2, Erp29, Ndufb7, Pttg1ip, Cisd1, Ccdc47, Aldh6a1, Atp5mc3, Atp5mc2, Mrfap1, Ldhd, Slc25a30, Ndufaf8, Rpl29, Epcam, Btbd2, Adam15, Mccc1, Galnt11, Ndel1,
Slc22a18, Selenop, Cd74, Gss, Pck1, Bri3, Sfrp2, Nipsnap1, Kdelr1, Rab11fip5, Pyroxd2, Rab29, Anapc5, Ca3, Myh9, Copz1, Mtarc2, Ldhb, Rida, Gng13, Acss2, Osgin1, Cox14, Fbp1, Mrpl15,
Pgap6, C13h1orf115, Nherf1, Camk2n1, Grhpr, Prph, Dcxr, Hsbp1, Pkig, Slc17a5, Nudt16l1, Cisd3, Fbxw5, Myadm, Xylb, Nit1, Chd1l, Ces1c, Bckdhb, Aspg, Cx3cl1, Glul, Cycs, Ndufs7, Ctsl,
Ivd, Slco1a1, Plpp2, Fxyd2, Retsat, Ctdsp1, RT1-Da, Gstt3, Uqcrh, G6pc1, Ndufa3, Clcnka, Pbld1, Agxt2, Etnk1, Khk, Rbm8a, Ndufb10, Mesd, Aspa
